# BRD-K57282030_JW-7-24-1_MCF10A_3_h_3.33_um

Organism: Homo sapiens
Source: Harmonizome dataset LINCS L1000 CMAP Signatures of Differentially Expressed Genes for Small Molecules
Set type: small molecule perturbation
Association: gene-small molecule associations by differential expression of gene following small molecule perturbation
Measurement: gene expression by L1000 assay

Increased expression (68):
- 1060P11.3
- FOLR1 (folate receptor alpha)
- TMT1A (thiol methyltransferase 1A)
- EZR (ezrin)
- SMAD3 (SMAD family member 3)
- GADD45A (growth arrest and DNA damage inducible alpha)
- CLU (clusterin)
- MET (MET proto-oncogene, receptor tyrosine kinase)
- KDM5D (lysine demethylase 5D)
- FGF13 (fibroblast growth factor 13)
- ANXA1 (annexin A1)
- KRT81 (keratin 81)
- TXNIP (thioredoxin interacting protein)
- DKK1 (dickkopf Wnt signaling pathway inhibitor 1)
- GABARAPL1 (GABA type A receptor associated protein like 1)
- IGFBP5 (insulin like growth factor binding protein 5)
- PPP3CA (protein phosphatase 3 catalytic subunit alpha)
- TSC22D3 (TSC22 domain family member 3)
- TPD52L1 (TPD52 like 1)
- TBX3 (T-box transcription factor 3)
- KCNN4 (potassium calcium-activated channel subfamily N member 4)
- KLHL24 (kelch like family member 24)
- PDCD4 (programmed cell death 4)
- EPB41L1 (erythrocyte membrane protein band 4.1 like 1)
- KRT7 (keratin 7)
- GULP1 (GULP PTB domain containing engulfment adaptor 1)
- EIF1AY (eukaryotic translation initiation factor 1A Y-linked)
- DDX3Y (DEAD-box helicase 3 Y-linked)
- CDK14 (cyclin dependent kinase 14)
- OLFM1 (olfactomedin 1)
- YPEL5 (yippee like 5)
- CD9 (CD9 molecule)
- GRB7 (growth factor receptor bound protein 7)
- PITX1 (paired like homeodomain 1)
- IGFBP6 (insulin like growth factor binding protein 6)
- COBL (cordon-bleu WH2 repeat protein)
- CSTA (cystatin A)
- TUBA1A (tubulin alpha 1a)
- SPOCK1 (SPARC (osteonectin), cwcv and kazal like domains proteoglycan 1)
- NT5E (5'-nucleotidase ecto)
- CFD (complement factor D)
- GABRP (gamma-aminobutyric acid type A receptor subunit pi)
- RPS4Y1 (ribosomal protein S4 Y-linked 1)
- BTG1 (BTG anti-proliferation factor 1)
- TRIM2 (tripartite motif containing 2)
- ORAI3 (ORAI calcium release-activated calcium modulator 3)
- PTGDS (prostaglandin D2 synthase)
- LRRFIP1 (LRR binding FLII interacting protein 1)
- TFPI2 (tissue factor pathway inhibitor 2)
- PIK3IP1 (phosphoinositide-3-kinase interacting protein 1)
- LDOC1 (LDOC1 regulator of NFKB signaling)
- THBS1 (thrombospondin 1)
- C3 (complement C3)
- DHRS3 (dehydrogenase/reductase 3)
- HMOX1 (heme oxygenase 1)
- TGFBR2 (transforming growth factor beta receptor 2)
- TP63 (tumor protein p63)
- HBP1 (HMG-box transcription factor 1)
- PSD3 (pleckstrin and Sec7 domain containing 3)
- SYT1 (synaptotagmin 1)
- AMIGO2 (adhesion molecule with Ig like domain 2)
- HLA-E (major histocompatibility complex, class I, E)
- KRT15 (keratin 15)
- RARRES1 (retinoic acid receptor responder 1)
- TFPI (tissue factor pathway inhibitor)
- ACTG2 (actin gamma 2, smooth muscle)
- STX1A (syntaxin 1A)
- CCNG2 (cyclin G2)

Decreased expression (39):
PPIF, PLBD1, ENDOD1, THAP12, SACS, DEFB4A, GPX7, RBP1, YTHDF1, ABCE1, TSPAN8, GSPT2, MYH10, CELF2, LAPTM4B, SLC43A3, TNPO1, EIF1AX, PI3, ZEB1, HPGD, CCL20, C2CD2, ATP1A1, HSPA1A,
XIST, CDC25A, MEF2C, LGALS3BP, SLC7A1, SPINK1, KIF5B, SMAD1, LCN2, GUCY1A1, CCND1, RRS1, ODC1, RNF144A
